Organism: Homo sapiens
Source: Harmonizome dataset LINCS L1000 CMAP Signatures of Differentially Expressed Genes for Small Molecules
Set type: small molecule perturbation
Association: gene-small molecule associations by differential expression of gene following small molecule perturbation
Measurement: gene expression by L1000 assay

Increased expression (54):
FST IGKV4-1 CTSK BNIP3L ARMCX2 FXYD3 NT5E RNASE1 MS4A1 SCUBE2 GATA3 LTB TFF1 FCMR HLA-DQA1 TCFL5 IGL VDAC1 CCNG2 CAMK2N1 DKK3 DUSP6 POLR1D SMAD3 SC5D
NRIP1 JCHAIN TBC1D9 DDX17 SH3BGRL SLC39A6 YME1L1 IFITM1 GSTM3 CD24 PLS1 SERPINF1 ARMCX1 FLRT2 ST6GALNAC2 SMPDL3A TACSTD2 CD9 IGFBP7 S100A14 HNMT PYCARD TOM1L1 IGKC ADGRG6
MYC BANK1 1060P11.3 HSD17B4

Decreased expression (37):
- AKAP12 (A-kinase anchoring protein 12)
- ALDOA (aldolase, fructose-bisphosphate A)
- ATF5 (activating transcription factor 5)
- BHLHE41 (basic helix-loop-helix family member e41)
- CCDC86 (coiled-coil domain containing 86)
- CCL5 (C-C motif chemokine ligand 5)
- CDH2 (cadherin 2)
- CHI3L2 (chitinase 3 like 2)
- COL1A2 (collagen type I alpha 2 chain)
- COL3A1 (collagen type III alpha 1 chain)
- COL9A3 (collagen type IX alpha 3 chain)
- COTL1 (coactosin like F-actin binding protein 1)
- CSRP2 (cysteine and glycine rich protein 2)
- CX3CR1 (C-X3-C motif chemokine receptor 1)
- ELAVL1 (ELAV like RNA binding protein 1)
- FABP7 (fatty acid binding protein 7)
- GBP1 (guanylate binding protein 1)
- GRIA2 (glutamate ionotropic receptor AMPA type subunit 2)
- GRWD1 (glutamate rich WD repeat containing 1)
- GZMB (granzyme B)
- HAPLN1 (hyaluronan and proteoglycan link protein 1)
- ID4 (inhibitor of DNA binding 4)
- ITGAE (integrin subunit alpha E)
- LGALS3BP (galectin 3 binding protein)
- MAGEA3 (MAGE family member A3)
- MAGEA6 (MAGE family member A6)
- NIBAN1 (niban apoptosis regulator 1)
- NTRK2 (neurotrophic receptor tyrosine kinase 2)
- RGS1 (regulator of G protein signaling 1)
- S100P (S100 calcium binding protein P)
- SCRG1 (stimulator of chondrogenesis 1)
- SERPINE1 (serpin family E member 1)
- SFN (stratifin)
- SLC1A3 (solute carrier family 1 member 3)
- TEX10 (testis expressed 10)
- UBE2S (ubiquitin conjugating enzyme E2 S)
- ZBTB20 (zinc finger and BTB domain containing 20)

Gene set: BRD-K21025364_NVP-TAE226_MCF7_24_h_0.04_um
